# CPC004 HA1E 6H-BRD-A68930007 (ouabain)-10.0

Organism: Homo sapiens
Source: Enrichr library LINCS L1000 Chem Pert
Set type: genes differentially expressed after treatment with a drug or compound
Resource: https://clue.io/

Up-regulated or higher (154):
COL1A1, ATP2B3, LAP3, GFRA2, LAMB4, KIF5B, ITGA2B, DHRS7, CPS1, ATXN2L, MYOZ2, FBXW10B, FZD10, AKR1A1, HNRNPAB, KCND3, ATP1A1, DDX28, HCG4, LDB3, TMEM63A, CHMP1B, HDAC6, BAP1, AMDHD2,
DNAJC2, OGG1, CENPS, ZNF768, FXR2, APOO, BNIP3, CERS4, PPP1R26, FAM149B1, TSKU, ELAVL1, ATP11A, CFH, BCLAF1, SYK, UTP14A, UBQLN2, NABP1, CETN2, CLN8, GTF2H2B, MBNL1, EIF4E, RAD51C,
BAZ2A, L1CAM, KIF5C, AKR1B1, PRCP, ITCH, ARID5B, CALU, HNRNPH3, CACNG5, AKIRIN2-AS1, ITGB2, EZH2, ARRB2, SH3BP5, NOX4, DKK3, GYG2, NEMP1, CA4, ESR1, CARMIL1, HNF4G, PGRMC1, CNTNAP2,
GAPDH, IL13RA1, JPT2, SMNDC1, ATF1, FAM234B, ADCYAP1, LOXL3, PSIP1, TMT1A, C11orf71, LOX, ATP2C1, GPR107, ATP2B1, CHI3L1, DPM2, B4GALT4, ADAMTS7, CXCL13, CD44, ARHGAP28, FGF5, BAG4, APOA1,
RPAIN, CST8, ZNF148, CTRL, EMC7, PAIP1, EVL, TBC1D1, PHKB, ITGA10, CCDC59, APOOL, BAHCC1, KCTD5, POLR1C, ATP5F1D, ABCF2, OR2B2, KIRREL1, RAD50, COL10A1, NALF1, NUSAP1, FRY, NOTCH1,
XBP1, HUS1, CD47, CLIP1, BCL6, AP2S1, APOE, HNRNPA3, ATXN10, EED, ANP32A, FZD3, IKBKE, CD244, UBE2C, LMO4, AQP1, KIF2C, IVNS1ABP, AGO2, ANGPTL2, CLDN7, HOMER2, XPNPEP2, NRF1,
NARS2, GGCX, RBPMS, PRKAG2

Down-regulated or lower (93):
DYNC2LI1, NOSIP, ANGEL2, CD7, FRMPD4, PCLAF, DOCK6, TP53BP1, HESX1, FH, ZNF451, CSPG4, BLOC1S1, RNPS1, CANT1, ADAM28, MELK, DENND1A, CLASP2, GABRP, PHGDH, BABAM2, CD8A, HSP90B1, HFE,
CYP2E1, CENPC, CLDN18, IGFBP3, CTSD, NUS1P3, CLEC4A, ITFG1, RFC2, FBXL6, BLNK, B3GALT1, FEV, PCM1, ADH5, MNAT1, DCAF7, DICER1, EGFR, CAPRIN1, CD24, NT5DC2, HEBP1, ZNF500, H2BC8,
FAM163A, RECK, CRYZ, PTK2B, EML3, CYREN, ZNF586, APRT, KDELR2, LYRM1, GPX1, ETAA1, GTF2E2, NUP133, NAV2, PAK6, SUGCT, COX5A, HSPH1, CYP2W1, EMC8, ZNF593, IGF2R, DMAC2L, ANAPC5,
HBS1L, ITGA2, RPL18, ZNF821, PKLR, CAT, RREB1, RETREG2, GJB3, NREP, ANKRD2, HLTF, CD4, FAP, IGHM, CADM4, GAR1, ACAA1
